Organism: Mus musculus
Source: Enrichr library RummaGEO DrugPerturbations 2025
Set type: genes differentially expressed after treatment with a drug or compound
Resource: https://rummageo.com/

Up-regulated or higher (609):
Kif18b, Galnt6, Nrxn1, Ppfia1, Vmp1, Il24, Polr3b, Mcm3, Ltv1, Elf5, Iars1, Cytip, Ext1, Mcmbp, Afg3l2, Mefv, Susd1, Aldh5a1, Cdkn3, Cpxm1, Irx3, Fbp1, Rbm17, Parm1, Plk1,
Srgn, Prelid2, Gja1, Ttf2, Akna, Myo1f, Apobec1, Rad51, Snrpa1, Hirip3, Aqp9, Lpo, Kif22, Ccnb1, Ppif, Adm2, Rad54l, Ier5, Hspa14, Wdr1, Runx3, Nek6, Irak3, Hnrnpab, Tes,
Ppard, Entpd1, Nek2, Kif20a, ZNF280B, Irak4, Ranbp1, Plcb2, Alox8, Fam167a, Cd300a, Slc5a1, Antxrl, Nolc1, Ctss, Gpr132, Dnmt3l, Basp1, Tpx2, Tnc, Chi3l1, Tlr1, Aurka, Vsnl1, Scimp,
Haspin, Tnfsf13, Spib, Cd101, Troap, Gmnn, Slc26a4, Lcp2, Lrrc4, Urb2, Tarm1, Steap4, E2f7, Hrob, Kif3b, Tnfrsf13b, Plac8, Rad23b, Fancd2, Fgfbp1, F2rl2, Catsperz, Ncaph, Foxp3, Has3,
Pik3cg, Ppp4r1, Artn, Entpd7, Cd8a, Ifng, Ttc39a, Klk14, Endou, Hbegf, Flt3, Plcg2, S100a8, Pinx1, Wdfy4, Arhgap19, Eomes, Elf3, Ncf1, Tnfaip2, Casp14, Slc7a8, Ctps1, Arc, Rap2a,
Racgap1, Lypd1, Cd40, Fcer1a, Rcc1, Itgam, Utp4, Tph1, Plbd1, Wdr36, Chek2, Plet1, Col12a1, Spidr, Eme1, Cxcl16, P4ha3, H2az1, Kpna2, Prep, Txn1, Dnah10, Slc1a1, Sh2d5, Hspa4,
Tacr1, Sting1, Ccsap, Cdca8, ZNF7, Slpi, Sprr1b, Rcn1, Mcm2, Bub1b, Mmp25, Ciita, Hc, Ddah1, Bend3, Ppp1r15b, Fanca, Socs5, Cct6a, Lins1, Ints10, Gpr183, Krt1, Selp, Ch25h,
Casp6, Nfkbiz, Pla2g4d, Msn, Fanci, Nup37, Ccdc88b, Abcc3, Pilra, Ska1, Rbm45, Stc1, Fabp5, Orai2, Rrm2, Pgcka1, Tfdp1, Siah3, Rpl36al, Prim2, Knop1, Myo1g, Rasgrp4, Mab21l3, Htr7,
Gpr55, Csf2rb, Mx1, Pik3r5, Hnf1b, Dclre1b, Gpr37, Shq1, Ctbp2, Sack1a, Ckap4, Heatr1, Nfkb1, Rab31, Slc14a1, Depdc1b, Tlr2, Gad1, Eif2b3, Ung, Sox7, Ska3, Slc5a8, S100a9, Tcf23,
Slc35f2, Lmnb1, Ppp1r3b, Specc1, Slc39a14, Socs3, Luzp1, Cdh26, Gzmb, Sult4a1, Eif4a1, Blmh, Syt8, Trmt6, Nfam1, Timcc, Arpc2, Sbno2, Cks2, Nup205, B3galt5, Pawr, Ednra, Igsf3, Nol11,
Serpina9, Fam3d, Alg8, Stambpl1, Vcl, Gpr68, Vav1, Etv4, Il17a, Cfap73, Syce2, Icos, Ndc1, Mcm4, Barx2, Btbd19, Hmgn1, Hnrnpf, Il36g, Dusp2, Birc2, Rnd1, Elavl1, Dcbld1, Iqgap3,
Cit, APOBEC3H, Gstcd, Bst1, Pcyox1l, Edem1, Pgam1, Nod2, Ccnyl1, Xpot, Mcoln2, Aoah, Actr3, Nckap1l, Icosl, Phlda2, Cyp7b1, Krt16, Mex3b, Aldh1a3, Smpdl3b, Pgm1, Coro2a, Stx11, Tep1,
Col13a1, Trip13, Cd44, Snrpd1, Il1rn, Cdc20, Atp13a4, Klk13, Spc24, Steap1, Palld, Vangl1, Gsap, Gtse1, Cpox, Krt28, Dusp7, Ampd3, Mthfd1l, Degs1, Mgat5b, Traf1, Tpm4, Smad1, Lcn2,
Otulinl, Hmgb3, Kpnb1, Trpm2, Mlkl, E2f8, Glo1, Sptlc2, Ripk3, Ebna1bp2, Epsti1, Pprc1, Glipr1, Ikzf3, Pcsk1, Tmem125, F7, Lif, Arhgap30, Ppargc1b, Slc34a2, Morf4l2, Ccnf, Samhd1, Chst4,
Orc1, F10, Pdia4, Mgst2, H3c1, Tnfrsf8, Mcm5, Capn2, Il19, Anapc1, Zmynd15, Xylb, Ccnb2, Lima1, Nppb, Wdr12, Vrk1, Krt17, Sox4, Piwil2, Fpr2, Mcm10, Nol10, Igf2bp1, Stom,
Sele, Ada, RNASE2, Khdrbs1, Lrr1, Il1rl1, Slc16a1, Lipg, Slc37a2, Siglec1, Cdca3, Gpr35, Uhrf1, Nsun2, Lzts1, Ca2, Ednrb, Birc5, Il2ra, Gpr15lg, Tacc3, Nbeal2, Gml, Acot11, Stim2,
Myl7, Rassf4, Apbb1ip, Tmem150b, Dsn1, Gins1, Shmt1, Adam12, Cd5, Atp1a3, Ikzf1, Me2, Donson, Pitrm1, Mex3a, Ceacam16, Tgm3, Abitram, Bin2, Plk2, Areg, Itprid1, Hunk, Rap2b, Tifab,
Ncapd2, Ston2, Dock2, Gck, Tubb3, Themis2, Ephb2, Rgs4, Gjb2, Nup43, Fyb2, Cd5l, Metap1, Adam23, Fblim1, Hpse, Fam162a, Exo1, Fgd2, Kif2c, Rrs1, Fgr, Timeless, Mphosph6, Smox,
Sfxn1, F11r, Pgk1, Mcm6, Rmi2, Itgax, Cdca2, Myo5b, Syt16, Kcnab2, Cd53, Tgfa, Sqle, Kif26b, Dmtf1, Erc1, Gpd2, Bdkrb2, Traf3, Ube2c, Cenpa, Gclm, Fetub, Krt6a, Kmo,
Tars1, Rassf10, Dusp6, Lyn, Rars1, Bcl2l15, Cd300lf, Slc25a13, Lrat, Krt35, Cd4, Sell, Ccne1, Melk, Nfasc, Csf3r, Incenp, Farsb, Thbd, Wfdc12, Ipo5, Psrc1, Foxe1, Rbp2, Ddx39a,
Zc3h12a, Adgrf1, Cdk1, Kmt5a, Ftsj3, Fastkd3, Nsd2, P2ry13, Gls2, Jaml, Gjb6, Fhl2, Nlrp3, Ca12, Rab44, Cenph, Gfm1, Fscn1, Nfe2l2, Cd24a, Mfhas1, Coch, Mcemp1, Nars1, Spmip11,
Arhgap4, Nop56, Dnajb13, Ppm1h, Cdca5, Cenpn, Serpina10, Foxm1, Ak2, Pla2g4e, Psmd14, Pabpc1, Ccr1, Tyms, Cxcr2, Rnf4, Tdg, C5ar2, Tmem50b, Cth, Tedc1, Tmem132e, Bcl3, Aurkb, Ubash3b,
Pitx1, Cdhr1, Hspa5, Slc7a1, Arpc5, Nlrp1a, Prss35, Aldh1l2, Rfc4, Sde2, Lgi2, Rab32, Adgrg7, Maoa, Actg2, Nrg1, Dcph1, Slc7a11, Il17f, Il18rap, Krt6b, Rrm1, Ms4a7, Clec4e, Il21r,
Pbx1, Il12b, Oip5, Mybl2, Ccl22, Sla, Cwh43, Ticrr, Entpd3, Cd244a, Lcp1, Ostn, Nup50, Btk, Gch1, C1s1, Rnpep, Spag5, E2f3, Adamts15, Ctsc, Cd300lb, Gpx2, Tnn, Traip,
Snrpg, Skap2, Sf3a3, Nfkbid, Cdc25c, Irf8, Mapk1ip1l, Ankk1, Dlgap5

Down-regulated or lower (1425):
Sypl2, Smad3, Abcc5, Ptprt, Lmcd1, Slc13a5, Slc35e3, Kcnj11, Slc2a4, Aqp2, Rarres1, Asb18, Insyn2b, Sema3d, Camk2b, Gap43, Pptc7, Pdzd2, Mccc1, Pgrmc2, Kcnq5, Rab40b, Tmcc3, Orm1, Nxph3,
Sik1, Sorbs1, Vamp2, Adra1d, Cul9, Arhgap20, Flrt1, Cd247, Pfkm, Gal3st1, Myom3, Frem2, Ufsp1, Smoc1, Guca2a, Itih2, Snta1, Lrp4, Lrrc39, Bbs1, Cavin4, Myh4, Klb, Dbi, Coq10a,
Kcnh2, Lpin1, Mlc1, Zfp629, Fam117a, Rhou, Qtman, Rhobtb1, Pdk4, Pcnt, Cacna1s, Bhmt, Trim55, Slc44a3, Lnp1, Rps6ka2, Lgr6, Depp1, Micu2, Hacd2, Tceal7, Ubxn10, Nptx1, Myl10, Syngr1,
Cbx7, Tdo2, Col4a6, Fgf1, Tgfb3, Fitm2, Vit, Thrsp, Dnajc22, Aldh4a1, Fgf22, Tcaf1, Klhl13, Grk5, Myf6, Rdm1, Pebp4, Fxyd6, Sh3bgr, Riiad1, Fbxl4, Lrtm1, Bcas1, Itprid2, IFI27L2,
Hspb7, Smoc2, Slc38a3, Slc24a3, Clcn1, Tgm7, Kcna1, Camkk1, Eef1a2, Myom2, Tdrd9, Gjb5, Atp2a1, Smtnl1, Chrnb1, Isl1, Cldn23, Gzmm, Nes, Plpp4, Mt4, Map4, Pygl, Arhgef28, Tmem177,
Myot, Hspa12a, Dnajc27, Ccdc24, Gp1ba, Mip, Camsap3, Prdm8, Ptpdc1, Lmod3, Nnat, Uts2r, Prss51, Appl2, Dlc1, Vwa2, Lmod2, Coq8a, Slc25a38, Thbs4, Gucy1b1, Pck1, Cyp2e1, Fam13a, Atoh1,
Cux2, Uaca, Gstk1, Six1, Phyhipl, Homer2, Col20a1, Prrg3, Khdrbs3, Syn3, Adgrv1, Map3k21, Pfn2, Entrep1, Clstn1, Efhd1, Ache, Mlxipl, Abtb2, Kcng1, Sox5, Npas2, Ppp1r1b, Arhgef9, Dyrk1b,
Dmac2l, Evc, Hspa1l, Plaat1, Myh2, Rab12, Tmem164, Adarb1, Ccdc158, Fgf18, Tcf15, Peli3, Nhlh1, Cnmd, Ddit4l, Znrf1, Grik4, Cstpp1, Sv2b, Marco, Fgfr3, Wfdc2, Cap2, Shisa7, Ablim3,
Slc1a2, Sebox, Frzb, Saxo5, Gramd1b, Map3k7cl, Slc28a1, Syp, Atp2b4, Ptgr3, Ptgis, Myadml2, Tns2, Aloxe3, Corin, Adcy2, Ca3, Kcna7, Lrrc31, Gyg1, Cimap1c, Rasgrf1, Mapk9, Zfp641, Gpr88,
P2rx2, Pnma8b, Pm20d2, Pygm, Fam124a, Lrp2bp, Sgce, Plcd4, Kif13a, Mogat1, Alkal2, Rnf43, Optc, Dele1, Limch1, Tsc22d3, Myl1, Tgfb2, Mn1, Dok7, Fmo2, Cd3g, Parp6, Slc13a4, Tmem223,
Acoxl, Kazald1, Il15, Mgat3, Kcnn3, CYP2F1, Fbxo40, Mylip, Rab23, Abca4, Araf, Sgsm2, Npnt, Synpo2, Slc22a3, Krt13, Pax7, Zfp652, Scube1, ZNF707, Cyp2w1, Sec14l5, Rgs11, Popdc1, Vipr1,
Tob2, Mboat2, Zfr2, Mylpf, Nhlrc1, Lonrf2, Egf, Agfg2, Yipf7, Ucp3, Actn3, Mybpc1, Omd, Cyb5r2, Nr1d1, Maneal, Mypn, Dusp13a, Tjap1, Cd3e, Izumo4, Kif21a, Lrrc38, Cnnm1, Col27a1,
Krt78, Cdo1, Fcho1, Sh3d19, Xkrx, Lrrc51, Eps8l2, Fzd4, Esrrb, Nhsl1, Lrp1b, Tspan18, Tmem179, Cnksr1, Srgap2, Fgfrl1, Cacnb1, Atg14, Fsd2, Spred2, Ttll13, Aff1, Acta1, Aoc3, Ostn,
Satb1, Cidea, Glb1l2, P3h4, Pcp4l1, Adcy9, Agl, Klhl8, Ldaf1, Khsrp, Csrp3, Lonrf3, Mtus1, Nog, Lgi1, Mllt11, Pou6f1, Prdm2, Aptx, Shisa4, Camk2a, Cytl1, Sh3gl2, Ush2a, Kcnc4,
Frmpd1, Smpx, Alpk3, Bbox1, Tspan6, Abra, Wasf3, Myl6b, Maob, Spock2, Hlf, Ky, Cav3, Asb5, Kcnk2, Mnmip1, Slc9a3, Ccer2, Klf15, Nol6, Kif3c, Emc9, Dlgap1, Mstn, Dapk2,
Fbxo2, Cpt1b, Acan, Mrgprg, Pou4f1, Faah, Hspb6, Trmt9b, Pou3f3, Aifm3, Smim14, Zfp503, Dcc, Abcc6, Krt77, Boc, Chdh, Marveld2, Polr3gl, Pcsk6, Otud7b, Garin3, Cacng6, Dtna, Krt80, Snap91,
Nedd4l, Tmem59l, Mafa, Tnni2, Btc, Katnal1, Plxdc2, Tns1, Zfp385c, Cidec, Adprhl1, Cand2, KIAA0408, Cgn, Pdlim3, Ppip5k1, Slc31a2, Dapl1, Atp1b2, Aox1, Trpc1, Epm2a, Nat14, Cers5, Coro6,
Rlbp1, Stim1, Scmh1, Timp4, Bbs2, Mpp3, Cfap70, Kbtbd12, Phospho1, Rgmb, Nr3c2, Wdr93, Kcne5, Trim67, Wipf3, Igfbp3, Sphk1, Acadm, Pknox2, Inca1, Plekhs1, Fabp4, Tnni1, Pllp, Diras2,
Wnk4, Tacc2, Sdk2, Col8a2, Bcl2l2, Dusp8, Jakmip3, Atg16l2, Hsd17b14, Myo18b, Il34, Slc6a13, Wnt10b, Upk3b, Pnrc1, Rspo1, Etnppl, Crat, Cdh15, Mab21l2, Ajap1, Acad8, Susd5, Ovol2, Nox1,
Rnf227, Usp2, Akap12, Ivd, Art1, Hjv, Ust, Grb14, Aqp7, Necab3, Prob1, Kctd2, Pon1, Acer1, Ranbp10, Spart, Clmn, Phkg1, Rpl3l, Lin52, Adss1, Gatm, Gdap1, Hexd, Hspa2,
Art3, Slc27a2, Alox12, Klf9, Tnnt3, Cdr2, Susd2, Lmo7, Pitpnm2, Astn2, Ca11, Ezh1, Pigv, Smyd1, ZNF395, Dll1, Treh, Slc6a19, Etnk2, Vldlr, Lpl, Ccnd2, Dab1, Capn3, Crip3,
Rgcc, Rnf14, Smco3, Sec22c, Mylk3, Crlf1, Pnpla2, Col17a1, Nmrk2, Myh1, Klhl29, Col9a1, Rragb, Tmem184a, Ginm1, Spry2, Per1, Tshr, Hs3st5, Adcy1, Meltf, Lgals12, Pbx4, Kcnu1, Sertad4,
Abhd3, Matn3, Rflna, Fitm1, Alpk2, Iqsec1, Reep1, Spag4, Slc6a4, Hrc, Borcs7, Eps8l1, Cfap53, Tom1l2, Luzp2, Adrb2, Cmya5, Slc7a10, Dusp26, Chst3, Klhdc2, Naa11, Kcnc1, Clip4, Rp1,
Awat2, Tmem178b, Mmp28, Ncmap, Cerk, Olig1, Kank1, Tmem25, Fabp3, A4gnt, Ank, Rbp4, Lcat, Foxo3, Flnc, Srpk3, Nuak1, Plcxd1, Notum, Sash1, Ckmt2, Cimap1d, Rab11fip4, Mageh1, Ypel4,
Crebl2, Cited4, Slc6a2, Mxi1, Lhfpl4, Acsbg1, Ampd1, Lrrc30, Clic5, Tiam2, Krt23, Tceal3, Abat, Slc7a6, Acvr1c, Itpr3, Gpt, Fgf9, Slc2a5, Xpnpep2, Ankrd2, ADH1C, Pitpnc1, Hhatl, Prrc1,
Arhgef26, Gpsm1, Hcn1, Tnfrsf19, Extl1, Elmod1, Anp32a, Efna3, Prr33, Samd4, Ccdc117, Aff3, Mturn, Pcdhgb4, H6pd, R3hdm2, Zfp879, Padi2, Neo1, Sesn1, Slc46a2, Vwa7, Mt3, Palm3, Fech,
Dnaaf4, Tafa5, Gria1, Rtn2, Ldb3, Khnyn, Enox2, Ano8, Myoz2, C2cd2, Arhgef37, Svil, Msi2, Paqr6, Dgkd, Fkbp5, Chad, Trat1, Itga10, Tmod1, Pgap4, Galnt15, St3gal5, Agr3, Pdgfc,
Adipoq, Cfap74, Colq, Pter, Sbsn, Bhlhe41, Cyp26a1, Krt7, Rxrg, Tnnc1, Stk32b, Map7d2, Acot6, Fermt2, Dusp15, Ciroz, Klhl41, Myh7b, Srl, Clu, Ppp2r2c, Ackr2, Zfp385b, Mybpc2, Hspb1,
Krt15, Pcyt1a, Hemgn, Scn4b, Angptl7, Trim72, Kirrel3, Slc16a5, Magix, Mapt, Ago4, Dcaf6, Amot, Krabd3, Brsk2, Gabrr2, Aagab, Usp28, Mapre3, Echdc3, Ush1g, Ctnnbip1, Osbpl1a, Mpp2, Mapk12,
Carns1, Stradb, Otoa, Dnajb5, Cnst, Gucy1a1, Prss36, Cntnap1, Mnd1, Myoc, Agpat4, Tnnc2, Pdzk1, Rarb, Myh3, Musk, Dkkl1, Paqr5, Penk, Rilp, Dnaaf1, Cab39l, Hs3st6, Lypd6, Prr15l,
Myh6, Lrrc74b, Hspb8, Arpp21, Cables1, Arhgef10, Alb, Sybu, Chrd, Ckm, Asb2, Fndc9, Ift172, Socs7, Comp, Dst, Txnip, Bicc1, Auts2, Gprasp2, Itih6, Lypd2, Adad2, Kprp, Phf24,
Itm2a, Sorbs3, Cdkn1c, Ptpn14, Bmp6, Ppp1r12b, Tfr2, Tob1, Crhr2, Ccdc3, Tcaim, Serpinb13, Arl4a, Add2, Unc45b, Gpr157, Myh10, Myoz1, Gdpd2, Pnpla3, Klhdc1, Cldn19, Kcng4, Paqr7, Sncg,
Sik2, Specc1l, Pigp, Tmem52, Meis1, Adra2c, Mppe1, Eef2k, St8sia5, Adra1b, Cfap68, Dmgdh, Kcna6, Phka1, Itm2b, Nos1, Sgcg, Asb14, Lingo3, Bco1, Bmp2, Gata3, Lsmem1, Cuedc1, Trim54,
Gnao1, Glt8d2, Fmod, Ift20, Gask1b, Lysmd1, Rufy4, Prkd1, Hoxa2, Mycbp2, Adamtsl3, Trim7, Cabp7, Zbtb16, Mesp1, Nkg7, Best2, Lypd6b, Trim15, Card14, Usp29, Nrg4, Rec8, Emx2, Stau2,
Suox, Plekhb1, Aass, Rgs9bp, Mesp2, Cacna2d2, Rapgef4, Slc22a4, Sox8, Stx1b, Azgp1, Col8a1, Obscn, Klhdc7a, Tbx15, Pde1c, Cyp19a1, Msrb2, Cox6a2, Slc23a3, Vgll2, Cspg5, Usp13, Col4a4, Me3,
Adora1, Rab11fip3, Slc36a2, Styxl2, Snorc, Rimbp2, Sema6c, Lep, Cx3cl1, Chrna1, Fam76a, Acacb, Uba2, Loricrin, Chadl, Krt20, Serpina12, Trpv4, Mrc2, Ctsw, Ccni, Casq1, D630045J12Rik, Npas3, Col22a1,
Prima1, Chrnb4, Rimklb, Thap3, Gstz1, Sec31b, Tnni3k, Pdzd7, Cd96, Cacng1, Lsamp, Zswim9, Gal3st4, Col11a2, Cbs, Mrln, Tgfbr3, Zer1, Loxl4, Il1f10, Slc6a18, Tesc, Mansc4, Kcnj16, Pitpnm3,
Bmp4, Fry, Loxl3, Il6ra, Pnkd, Tulp2, Plaat3, Btg1, Ddo, Sync, Popdc3, Capn9, Ascl2, Slc2a12, Vat1l, Tsc1, Rho, Kcnj12, Ccdc181, Ctxn3, Dync1i1, Tmem8b, Sun5, Ptgfr, Atcay,
Herc3, Camk2n1, Trim71, Wfikkn2, Adamts14, Chpt1, Ell3, Klhl30, Mcur1, Igfn1, Kcnma1, Gprin2, Phf1, Tsc22d1, Veph1, Aqp4, Tnnt2, Mylk4, Ehhadh, Mfn2, Ccdc92b, Dpysl4, Popdc2, Snx21, Nell2,
Gna14, Nfic, Wnt2, Nipsnap2, Aif1l, Thra, Add3, Trabd2b, Mocs2, Gbx1, Net1, Snrpn, Col9a3, Tcap, Pink1, Ndp, Hsd17b13, Ltbp4, Amotl1, Perm1, Nfilz, Irs1, Phldb1, Pcare, Gpt2,
Ccdc60, Decr1, Cd7, Rragd, Ttc9, Atp1a4, Cib2, Myh8, Cfap57, Ecrg4, Ripply3, Foxo4, Dact1, Smarcd3, Stard13, Galr2, Hspb3, Gys1, Ago1, Casq2, Micu1, Cdh4, Reck, Zbtb4, Plb1,
Kcnn2, Rnf167, Ank1, S100b, Sln, Arvcf, Pxmp4, Lhfpl3, Nfix, Aldh2, Rbm24, Rab6b, Ccdc27, Abtb1, Syt3, Lrrc45, Prg4, Ankrd23, Fam124b, Tars3, Serpinb7, Tmem100, Otogl, Mtmr11, Pitx2,
Ptgr2, Ddn, Smim19, Fam168a, Scn4a, Tceal5, Sgca, Ankrd35, Arhgef3, Zbtb20, Tbx4, Agpat5, TP53BP2, Tpm1, Shroom1, Itgb1bp2, Ibsp, Jade2, Tlcd3b, Otud1, Wdr45, Camk1g, Trh, Zfp579, Rorc,
Atp2b3, Asap2, Ldlrad3, Kcna2, Tmem213, Ros1, Mia, Pnck, Laptm4b, Neurl1a, Sobp, Dpp6, Tmem35a, Adk, Pvalb, Klhl14, Armh4, N4bp2l1, Slc22a17, Sult1a1, Maf, Fam149b, Plekha4, Ikzf4, Bcl2l14,
Unc5d, Clec3a, Mpped2, Alad, Fhl1, Dpyd, Asb10, Foxo1, Pdk2, Gpat3, Fgfr2, Ephx1, Npl, Grin3a, Rab27a, Ric3, Mrtfa, Phf20, Snx22, Xpc, Fut1, Tox3, Pyy, Mcu, Ppp1r3c,
Srcin1, Plin4, Gid4, Paip2b, Fmo5, Colgalt2, Hrk, Acsm1, Synm, Ccdc149, Gabra4, Prdm16, Il17rb, Lrrn1, Bcan, Pard3b, Igsf11, Tppp, Xylt1, Chrne, Ak1, Nyap1, Fer1l5, Ptchd3, Igfbp5,
Esyt3, Gdf5, Bcl6, Gsn, Ston1, Kcna5, Abhd14b, Mmd, Rilpl1, Sfrp5, Lrrc3b, Papln, Ngfr, Pcolce2, Scara5, Igfbp6, Ucma, Myom1, Irs2, Slc25a23, Elovl5, Kcnf1, Gramd4, Zfp341, Gpc6,
Dusp29, Eppk1, Ptpn21, Fer1l6, Tceal1, B3gat1, Lrrc20, Mib2, Faim2, Edar, Chrnd, Slc30a2, Stac3, Slc1a4, Timp3, ZNF648, Apol6, Prf1, Ankrd1, Kif5a, Gpam, Bnip3, Wnk2, Ablim2, Klhl31,
Ppara, Osbpl6, Lims2, Gan, Acer2, Egfl8, Sccpdh, Col4a5, Spaar, Lmod1, Synpo2l, Pparg, Dhrs3, Dgkk, Wfdc3, Dlx6, Acsl6, Npbwr1, Baiap2l2, Zc2hc1c, Optn, Kctd15, Ctf1, Dnaja4, Adgrb2,
Calr3, Klhl38, Tmem38a, 4833439L19Rik, Grm4, Chst11, Pias3, Tex2, Aard, Ccdc136, Il20ra, Zfp467, Cachd1, Tmod4, Xirp1, Slc16a10, Mylk2, Exd1, Axin2, Ndrg2, Pygo1, Rbfox1, Fn3k, Mchr1, Zhx3,
Rcan2, Ddit3, Tuft1, Tmem117, Ccn2, Prkag3, Sox6, Cilp2, Ppfibp2, Bckdhb, Gmnn, Arnt2, Prpf40b, Cdnf, Spry1, Cracd, Myod1, Sptb, Fbxo31, Nt5c2, Sctr, Adhfe1, Plin5, Kcnh3, Bmal1,
Peli2, Ahnak2, Actn2, Aldh6a1, Ctdspl, Jph1, Zcrb1, Npr2, Slc16a9, Sspn, Trim63, Mpz, Mrap, Pdzrn4, Filip1, Arhgap44, Col10a1, Baiap2l1, Gdf6, Acyp2, Ntrk2, Fndc5, Cdon, Ccl27a, Pls1,
Scn3b, Klhl40, Tmem229a, Slc43a1, Tef, Ciart, Ryr1, Marchf8, Emilin3, Asb16, Slc6a9, Tspear, Cacng4, Mlip, Acyp1, Cldn2, Smco1, Drp2, Tmem182, Atp6v0e2, Aatk, Dpf3, Rftn2, Csad, Fam107a,
Osbpl5, Ccdc88c, Krt2, Lzts3, Tmie, Cobl, Tmem135, Dusp18, Lrrc2, Cpxm2, Wif1, Rnf39, Speg, Hal, Cry2, Pdgfb, Smad9, Cpeb3, Pde4d, Skor1, Retn, Thpo, Nutf2, Lipe, Lonp2,
Gpr179, Igsf1, Itk, Prkn, Fcgbp, Jph2, Rnf112, Scin, Frmpd4, Igf2, Il20rb, Wscd2, Slc8a3, Fzd9, Oxr1, Mb, Fbxo32, Ocm, Fxyd7, Tmem233, Foxq1, Lamb3, Calcoco1, Inafm1, Slc20a2,
Atosa, Dkk3, Ackr4, Pcnx4, Shpk, Ttll11, Plec, Inf2, Spef1, Nos1ap, Klhl33, P2rx6, Slc25a4, Fgf13, Gse1, Myl2, Ngef, Lnx1, Mycl, Shroom3, Ccna1, Gldc, Disp3, Myh7, Ajm1,
Myl3, Kplce, Ppp1r36, Lctl, Frs3, Fibin, Mamstr, Best3, Tspyl4, Proca1, Nupr1, Letm2, Dmpk, Pxmp2, Krt24, Vipr2, Kcnb1, Plin1, Tnnt1, Zfp3, Cox7a1, Sel1l2, Ninl, Rai2

Set: GSE149880 0 V 3 TAMOXIFEN MOUSE
Study: GSE149880
